# MGS363 Human adult quad type2 diabetes v healthy E-MEXP-2559

Organism: Homo sapiens
Source: Enrichr library SysMyo Muscle Gene Sets
Set type: genes differentially expressed in disease samples or models against controls
Resource: http://sys-myo.rhcloud.com/

Up-regulated or higher (7):
- ATE1 (arginyltransferase 1)
- BDKRB1 (bradykinin receptor B1)
- CIMAP3 (ciliary microtubule associated protein 3)
- CLOCK (clock circadian regulator)
- FAM217B (family with sequence similarity 217 member B)
- TADA1 (transcriptional adaptor 1)
- ZNF680 (zinc finger protein 680)

Study: E-MEXP-2559
